Organism: Homo sapiens
Source: Harmonizome dataset LINCS L1000 CMAP CRISPR Knockout Consensus Signatures
Set type: gene perturbation
Association: gene-gene associations by differential expression of gene A following perturbation of gene B
Measurement: gene expression by L1000 assay

Increased expression (248):
ALOX5 CCL4 GZMA C1QB MMP12 S100A2 CD8A CCL18 COCH TLR4 XCL1 SLC37A4 TGM2 FCGR3B VCAM1 SCD ARG2 TARP RDH11 CSRP3 GZMK LSM5 SORD CDCA4 KRT14
ACOT7 MAPK1 PRF1 POLE2 GNAS PAN2 CXCL13 FUCA1 HLA-DPA1 CDH1 CST7 REEP5 APOC1 DCBLD2 FCER1G EDNRB KLRK1 CSGALNACT1 GALNT3 PCTP TSPAN7 TM9SF3 COPS7A NBL1 RFC5
KRT5 C1QA PCP4 GLOD4 GNA11 SLC25A15 HS2ST1 DNASE1L3 P2RY13 MAL GPM6B IL2RB RPS5 SATB2 TACSTD2 GZMH UQCR10 ACP6 SLCO1B3 CCL13 SMC1A FCGR2B IFNG GAPDH STEAP1
CYP4F3 ADAM19 FAR2 TMEM106B ACP5 ACACA MAGEA3 CXCL9 HLA-DQA1 ENTPD1 PIP5K1B ALOX5AP DYSF PRTN3 UBA6 PDE4D JAG1 LAMC2 BGN PIGV CD38 ARG1 SMC2 KIF14 PRPF4
SLA PRKCA VRK1 ABCG2 RNF167 SRD5A1 ESD MTIF2 NPC2 MMP8 PAICS GNA13 MRPL40 FAM111A HLTF KCNJ16 CDC7 SLC4A1 UAP1 RPRD1A SNX11 POU4F1 TAF9B KLRB1 AP1S2
FOXG1 BCHE DCK SRGN TBL1XR1 SMS SGPP1 GCLC PTBP3 HACD3 UBE2E3 GALNT1 KMO JPT2 SUN1 DIP2C NCAPD3 CYP3A7 CRELD2 MDC1 S100A10 CHN1 ITGAM OLFM4 GPN1
AP2B1 COG7 RPL36 MGAM IL27RA IDI1 GCFC2 DPYD SQLE NUDT4 SAC3D1 G0S2 AKT3 CHIC2 SPEN SP2 SLC2A1 ZMIZ2 DYNC1I1 CGGBP1 CEACAM8 ACO1 VDAC3 GLE1 CXCL8
PPP3CA GPI BMI1 GNG10 EXOC5 IVNS1ABP RNASE6 FERMT1 DCP2 CYP4F2 SMG7 GCA OGA AFM TNFSF13B LRRC59 CTNNAL1 NUDT1 YWHAH CHST11 NPL NMU TGFB3 PTPN22 CCL5
TRIB2 GZMB NKG7 LMAN1 CREB3L2 SLC47A1 MAP3K2 ZBTB1 ATAD2 ALDH9A1 KCTD12 CD96 MRPL35 PLCB3 TNS3 SPINT2 PTPN4 LAIR2 SLC14A1 SDHAF3 SLCO2B1 CCN3 ZFP36L1 SSR1 A2M
MSMO1 EVI2A MTHFD1 ENO2 ARPP19 RRAGD SLC2A5 CSF2RB CCL14 FGR CDK12 CYP3A4 DRC9 CLEC5A PICALM SYT17 MARCHF8 HLA-DRA ELANE GNLY DDX18 KCNJ15 CD2

Decreased expression (249):
MAP7, SSBP2, AZGP1, CLU, EEF1A2, DNAJA3, SCGB2A1, GAS1, SCGB1D2, MFAP5, BEX4, CRABP2, MGLL, MVP, KRT23, TM4SF1, TFF1, ENPP1, PDZK1IP1, STAT3, AKR1C3, PDGFRL, CA2, C3, CGA,
IFI6, MEIS1, SGK1, HOPX, HSPB1, ISG15, TPM4, CFB, RTN2, RFTN1, CYB5R2, DLK1, CRIP1, KLF6, MX1, TOX3, MDK, TNNT1, KLK5, ATF3, RBPMS, NNMT, MYO6, ISG20, TPM2,
POLDIP2, TNNI2, TNNC1, FILIP1L, SFRP1, RHOD, OSR2, PXDN, ESR1, TIMP1, THBS4, FOLR1, NRCAM, LY6E, COL1A1, PRSS8, SCGB2A2, IFIT1, ADIPOQ, DDX21, TENT5A, LYN, REEP1, BIN1, CRYAB,
CRABP1, CEACAM5, RSAD2, PDLIM3, ABLIM1, FIS1, LOX, PEG3, ZNF91, FBLN2, DCN, MX2, SERPINA5, RET, TWF2, MAT2A, CDKN1C, MMP1, OPHN1, SFRP4, MEOX2, ACTA1, TNNI1, AREG, MYOT,
STMN2, GPC3, KCNE4, PLIN2, IGFBP2, MMP3, SSPN, SLC67A1, KLHL41, LCP1, TBC1D9, PHLDA2, FBLN5, MB, APOD, MTCL1, P2RX4, IRF7, NPEPL1, AGR2, AMDHD2, ADH1B, SCD5, PDZK1, RASSF2,
CST3, GAL, DUSP1, ABCA8, ARID4A, MLLT11, BST2, CKM, IMPA2, MTUS1, PTP4A3, CTSF, ACOX2, LOXL1, ASS1, DNAJB6, MANSC1, ECM1, TFAP2C, MYL2, ETFB, CAPG, EMX2, ZFPM2, CCN2,
SPINK1, FHL2, ADCY9, TMSB15A, MEIS2, PCLAF, CLIC3, INSM1, CALML5, PLCXD1, PLIN3, SLN, CLDN4, STXBP2, DENND5A, IL20RA, PERP, ARMCX1, HPGD, WDR7, ADAMTS5, GRIA2, ACKR3, TCIM, SLCO3A1,
IFIT3, MIR22HG, WWP1, COL10A1, PCSK1, PDZD2, IFNGR1, NECTIN2, CXCL14, MAST4, SEZ6L2, AGTR1, HSPB8, THBS1, GDF15, OAS3, SERPINA3, PPP2R3A, PPP1CA, DACH1, MAP3K8, APOA1, RGS13, RETREG1, TLK2,
SYBU, DAB2, IER2, MYL1, OAS1, SMPX, ADAMTS1, OBSL1, SLC43A3, WASF3, PDPN, MYH2, DRAM1, CUL4A, PLAAT3, SLC16A6, MYOZ2, IL6R, FLNC, ADA, AMIGO2, TWIST1, PPA1, NEAT1, APLP1,
ST6GALNAC5, IL6, CHPF2, TRIB3, TUBA1A, FLRT3, NT5E, SLC38A1, CACNA2D2, TRIM22, CLDN10, FABP4, BTG2, GREM1, FST, BEX3, NEDD9, KLF4, PALMD, PLPP3, DES, AKR1C1, SPINK2, TPM3

Gene set: MAMLD1
mastermind-like domain containing 1. This gene encodes a mastermind-like domain containing protein. This protein may function as a transcriptional co-activator. Mutations in this gene are the cause of X-linked hypospadias type 2. Alternate splicing results in multiple transcript variants. [provided by RefSeq, Apr 2010] (NCBI Entrez Gene Database, 10046)
Link: https://ncbi.nlm.nih.gov/gene/10046
